Organism: Homo sapiens
Source: BioGRID ORCS
Library: Extended Knockout Library (EKO) (CRISPRn, knockout, Cas9)
Format: Pool, positive and negative selection
Genes scored: 19012
Analysis: RANKS
Hit criterion: Score.3 (FDR) < 0.05
Study: Normandin K (2023), PMID 37639469

Hits (73):
- KIF18A (kinesin family member 18A): RANKS score -4.35
- STMN1 (stathmin 1): RANKS score -4.06
- SKA1 (spindle and kinetochore associated complex subunit 1): RANKS score -4
- CENPB (centromere protein B): RANKS score -3.4
- ACTR1A (actin related protein 1A): RANKS score -3.35
- PDS5B (PDS5 cohesin associated factor B): RANKS score -3.25
- PRR14L (proline rich 14 like): RANKS score -3.16
- IVNS1ABP (influenza virus NS1A binding protein): RANKS score -3.12
- CENPU (centromere protein U): RANKS score -2.91
- KIF15 (kinesin family member 15): RANKS score -2.89
- DCTN2 (dynactin subunit 2): RANKS score -2.8
- VBP1 (VHL binding protein 1): RANKS score -2.77
- EIF4E2 (eukaryotic translation initiation factor 4E family member 2): RANKS score -2.69
- ACTR1B (actin related protein 1B): RANKS score -2.68
- CENPL (centromere protein L): RANKS score -2.65
- GIGYF2 (GRB10 interacting GYF protein 2): RANKS score -2.65
- PPP2R5C (protein phosphatase 2 regulatory subunit B'gamma): RANKS score -2.61
- CENPO (centromere protein O): RANKS score -2.58
- RBMX2 (RNA binding motif protein X-linked 2): RANKS score -2.58
- GAK (cyclin G associated kinase): RANKS score -2.53
- RIC1 (RIC1 partner of RAB6A GEF complex): RANKS score -2.52
- DPH2 (diphthamide biosynthesis 2): RANKS score -2.5
- LCMT1 (leucine carboxyl methyltransferase 1): RANKS score -2.49
- CENPN (centromere protein N): RANKS score -2.49
- DPH1 (diphthamide biosynthesis 1): RANKS score -2.48
- CENPQ (centromere protein Q): RANKS score -2.44
- EEFSEC (eukaryotic elongation factor, selenocysteine-tRNA specific): RANKS score -2.4
- CCNB1 (cyclin B1): RANKS score -2.38
- DPP9 (dipeptidyl peptidase 9): RANKS score -2.37
- SNAPC5 (small nuclear RNA activating complex polypeptide 5): RANKS score -2.37
- RBM15 (RNA binding motif protein 15): RANKS score -2.32
- ELAVL1 (ELAV like RNA binding protein 1): RANKS score -2.3
- CENPS (centromere protein S): RANKS score -2.3
- DYNLT1 (dynein light chain Tctex-type 1): RANKS score -2.25
- SPAG5 (sperm associated antigen 5): RANKS score -2.23
- KIF20A (kinesin family member 20A): RANKS score -2.23
- MBD2 (methyl-CpG binding domain protein 2): RANKS score 2.26
- HNRNPD (heterogeneous nuclear ribonucleoprotein D): RANKS score 2.28
- NUSAP1 (nucleolar and spindle associated protein 1): RANKS score 2.28
- PLEKHB2 (pleckstrin homology domain containing B2): RANKS score 2.3
- USP22 (ubiquitin specific peptidase 22): RANKS score 2.35
- MAD2L1 (mitotic arrest deficient 2 like 1): RANKS score 2.36
- SCAPER (S-phase cyclin A associated protein in the ER): RANKS score 2.37
- PDHA1 (pyruvate dehydrogenase E1 subunit alpha 1): RANKS score 2.39
- CHD2 (chromodomain helicase DNA binding protein 2): RANKS score 2.39
- IPMK (inositol polyphosphate multikinase): RANKS score 2.4
- GP2 (glycoprotein 2): RANKS score 2.43
- NUDT5 (nudix hydrolase 5): RANKS score 2.48
- RIC8A (RIC8 guanine nucleotide exchange factor A): RANKS score 2.51
- RPL27 (ribosomal protein L27): RANKS score 2.64
- HEXIM1 (HEXIM P-TEFb complex subunit 1): RANKS score 2.65
- IMPDH2 (inosine monophosphate dehydrogenase 2): RANKS score 2.66
- EIF3A (eukaryotic translation initiation factor 3 subunit A): RANKS score 2.67
- PATL1 (PAT1 homolog 1, processing body mRNA decay factor): RANKS score 2.7
- FIP1L1 (factor interacting with PAPOLA and CPSF1): RANKS score 2.71
- RBM5 (RNA binding motif protein 5): RANKS score 2.72
- ODR4 (odr-4 GPCR localization factor homolog): RANKS score 2.75
- UFL1 (UFM1 specific ligase 1): RANKS score 2.76
- RPS27A (ribosomal protein S27a): RANKS score 2.76
- PPRC1 (PPARG related coactivator 1): RANKS score 2.77
- EIF3G (eukaryotic translation initiation factor 3 subunit G): RANKS score 2.84
- KCMF1 (potassium channel modulatory factor 1): RANKS score 3
- YWHAE (tyrosine 3-monooxygenase/tryptophan 5-monooxygenase activation protein epsilon): RANKS score 3.02
- MBTPS2 (membrane bound transcription factor peptidase, site 2): RANKS score 3.04
- UFSP2 (UFM1 specific peptidase 2): RANKS score 3.1
- UBA6 (ubiquitin like modifier activating enzyme 6): RANKS score 3.12
- UBA5 (ubiquitin like modifier activating enzyme 5): RANKS score 3.14
- HSPA14 (heat shock protein family A (Hsp70) member 14): RANKS score 3.39
- TRIP13 (thyroid hormone receptor interactor 13): RANKS score 3.65
- UBR4 (ubiquitin protein ligase E3 component n-recognin 4): RANKS score 3.81
- XPR1 (xenotropic and polytropic retrovirus receptor 1): RANKS score 4.3
- CCNF (cyclin F): RANKS score 4.31
- BUB1B (BUB1 mitotic checkpoint serine/threonine kinase B): RANKS score 4.4

Screen: Increased/decreased drug resistance in NALM-6, BI-2536 4.2 nM
Hit genes with a negative score are significantly depleted in the presence of PLK1 inhibitor BI-2536 upon KO suggesting loss of the gene sensitizes cells to PLK1 inhibition|Hit genes with a positive score are significantly enriched in the presence of PLK1 inhibitor BI-2536 upon KO suggesting loss of the gene causes resistance to PLK1 inhibition
Cells: NALM-6 (Pre-B Acute Lymphoblastic Leukemia Cell Line)
Setup: Drug Exposure, 8 Days, BI-2536 4.2 nM
Phenotype: response to chemicals
